Set: zardaverine-2926
Species: Homo sapiens
Database: Harmonizome dataset CMAP Signatures of Differentially Expressed Genes for Small Molecules
Set type: small molecule perturbation
Association: gene-small molecule associations by differential expression of gene following small molecule perturbation
Measurement: gene expression by microarray

Increased expression (99):
ABTB2 AKAP13 ANGEL2 ANGPTL4 APBB2 AREG ARL4C ATF7IP ATP9A AVPI1 AVPR1B BIN1 BMP6 C11orf16 CAPN5 CCL22 CD86 CEMIP2 CHN2 CHST2 COL7A1 CREM CTNNA1 DNAH17 DOCK4
DUSP4 ELOA2 FAM131A FGF23 FOXA1 FTH1 FTH1P5 FZD4 GAB2 GEM GFPT2 GJA8 GNG7 GPR183 GULP1 ID3 IL11 IL1B IL24 JAK3 KCNS1 KLHL25 KYNU LAMB3 LAMP3
LILRB3 MCAM MLPH MNMIP1 MYL10 MYOM1 NAAA NCLN NOVA1 NR4A2 NR4A3 OLR1 PALLD PCDHA5 PDE4B PDE4D PLCH1 PNPLA4 POU5F1B PRKAG2 RASAL2 RUBCNL SAT1 SDC2 SEMA4C
SH2D2A SH3TC1 SIPA1L1 SLC16A10 SLC6A13 SMAD6 SNTB2 SPAG8 SPTAN1 STAT4 STBD1 TCP11L1 TEF THBS1 TIMP1 TKTL1 TM4SF5 TNFRSF11A TNFSF4 TNS1 TRPV5 TUBA4B ZBTB38 ZNF862

Decreased expression (100):
- TMA16 (translation machinery associated 16 homolog)
- SLC39A4 (solute carrier family 39 member 4)
- PYCR1 (pyrroline-5-carboxylate reductase 1)
- RPUSD2 (RNA pseudouridine synthase domain containing 2)
- DCPS (decapping enzyme, scavenger)
- MOCS3 (molybdenum cofactor synthesis 3)
- RRP9 (ribosomal RNA processing 9, U3 small nucleolar RNA binding protein)
- REXO4 (RNA exonuclease 4)
- SRM (spermidine synthase)
- CCDC86 (coiled-coil domain containing 86)
- EXOSC5 (exosome component 5)
- BAHCC1 (BAH domain and coiled-coil containing 1)
- CCL2 (C-C motif chemokine ligand 2)
- DYRK3 (dual specificity tyrosine phosphorylation regulated kinase 3)
- ISOC2 (isochorismatase domain containing 2)
- SLC39A14 (solute carrier family 39 member 14)
- FBXL15 (F-box and leucine rich repeat protein 15)
- TRMU (tRNA mitochondrial 2-thiouridylase)
- HEMK2 (HemK methyltransferase 2, ETF1 glutamine and histone H4 lysine)
- PTGES2 (prostaglandin E synthase 2)
- TEC (tec protein tyrosine kinase)
- DEPTOR (DEP domain containing MTOR interacting protein)
- PCOLCE2 (procollagen C-endopeptidase enhancer 2)
- ALDH18A1 (aldehyde dehydrogenase 18 family member A1)
- ZNF667 (zinc finger protein 667)
- TRIM16 (tripartite motif containing 16)
- PUS1 (pseudouridine synthase 1)
- DRAM1 (DNA damage regulated autophagy modulator 1)
- RSAD1 (radical S-adenosyl methionine domain containing 1)
- ANKS1A (ankyrin repeat and sterile alpha motif domain containing 1A)
- PLCB4 (phospholipase C beta 4)
- HDAC9 (histone deacetylase 9)
- NR1D2 (nuclear receptor subfamily 1 group D member 2)
- CHST12 (carbohydrate sulfotransferase 12)
- MYBBP1A (MYB binding protein 1a)
- THAP10 (THAP domain containing 10)
- TIMM13 (translocase of inner mitochondrial membrane 13)
- ATAD3A (ATPase family AAA domain containing 3A)
- ERLIN1 (ER lipid raft associated 1)
- ZNF692 (zinc finger protein 692)
- FAR2 (fatty acyl-CoA reductase 2)
- ST8SIA4 (ST8 alpha-N-acetyl-neuraminide alpha-2,8-sialyltransferase 4)
- ERI3 (ERI1 exoribonuclease family member 3)
- RUVBL1 (RuvB like AAA ATPase 1)
- WDR43 (WD repeat domain 43)
- WDR3 (WD repeat domain 3)
- SNHG20 (small nucleolar RNA host gene 20)
- MRTO4 (MRT4 homolog, ribosome maturation factor)
- CLTCL1 (clathrin heavy chain like 1)
- NAT10 (N-acetyltransferase 10)
- HOPX (HOP homeobox)
- HDHD5 (haloacid dehalogenase like hydrolase domain containing 5)
- KBTBD11 (kelch repeat and BTB domain containing 11)
- THOP1 (thimet oligopeptidase 1)
- TXLNG (taxilin gamma)
- ARRB1 (arrestin beta 1)
- NIP7 (nucleolar pre-rRNA processing protein NIP7)
- DNAJC11 (DnaJ heat shock protein family (Hsp40) member C11)
- CST3 (cystatin C)
- RPIA (ribose 5-phosphate isomerase A)
- KCNA3 (potassium voltage-gated channel subfamily A member 3)
- SLC25A10 (solute carrier family 25 member 10)
- BAG2 (BAG cochaperone 2)
- BYSL (bystin like)
- PCYT2 (phosphate cytidylyltransferase 2, ethanolamine)
- NOC3L (NOC3 like DNA replication regulator)
- FANCF (FA complementation group F)
- SHARPIN (SHANK associated RH domain interactor)
- NME3 (NME/NM23 nucleoside diphosphate kinase 3)
- DDX10 (DEAD-box helicase 10)
- PSAT1 (phosphoserine aminotransferase 1)
- BATF3 (basic leucine zipper ATF-like transcription factor 3)
- LPAR4 (lysophosphatidic acid receptor 4)
- QTRT1 (queuine tRNA-ribosyltransferase catalytic subunit 1)
- IMPDH1 (inosine monophosphate dehydrogenase 1)
- IFRD2 (interferon related developmental regulator 2)
- GPD1L (glycerol-3-phosphate dehydrogenase 1 like)
- PFAS (phosphoribosylformylglycinamidine synthase)
- PLA2G12A (phospholipase A2 group XIIA)
- ZBTB10 (zinc finger and BTB domain containing 10)
- SLC12A9 (solute carrier family 12 member 9)
- TERT (telomerase reverse transcriptase)
- CA2 (carbonic anhydrase 2)
- ARHGEF1 (Rho guanine nucleotide exchange factor 1)
- TMBIM1 (transmembrane BAX inhibitor motif containing 1)
- ZNF408 (zinc finger protein 408)
- CHST10 (carbohydrate sulfotransferase 10)
- PUM3 (pumilio RNA binding family member 3)
- RRP1 (ribosomal RNA processing 1)
- MYC (MYC proto-oncogene, bHLH transcription factor)
- PUS7 (pseudouridine synthase 7)
- METTL16 (methyltransferase 16, RNA N6-adenosine)
- NT5M (5',3'-nucleotidase, mitochondrial)
- KPNA5 (karyopherin subunit alpha 5)
- TWNK (twinkle mtDNA helicase)
- TGIF2 (TGFB induced factor homeobox 2)
- CCNA1 (cyclin A1)
- DNAAF2 (dynein axonemal assembly factor 2)
- PSTPIP2 (proline-serine-threonine phosphatase interacting protein 2)
- POLR1HASP (POLR1H antisense, pseudogene)
